# BRD-K05326558_2-(1,3-Dimethyl-2,6-dioxo-7-propyl-2,3,6,7-tetrahydro-1H-purin-8-ylsulfanyl)-N-(4,5,6,7-tetrahydro-benzothiazol-2-yl)-acetamide_HT29_24.0_h_10.0_um

Organism: Homo sapiens
Source: Harmonizome dataset LINCS L1000 CMAP Signatures of Differentially Expressed Genes for Small Molecules
Set type: small molecule perturbation
Association: gene-small molecule associations by differential expression of gene following small molecule perturbation
Measurement: gene expression by L1000 assay

Increased expression (33):
1060P11.3, ACSL3, ACTA2, ADGRG6, ATF3, CASP1, CASP7, CD36, COCH, CP, ECM1, F13A1, GCH1, GPR171, GUCY1A1, HSP90B1, IGF2BP3, JCHAIN, LEF1, LPL, LY6E, MEIS1, NGRN, NR4A3, OLFML2A,
PLAT, PRDX4, RBPMS, RGS1, RGS2, TBX2, TGFBR2, TLCD3A

Decreased expression (36):
AHNAK2 ALDH2 AZU1 BIK C14orf132 CAPNS1 CPD CST6 DBP DEPTOR ELANE EMX2 ESR1 GATM GPI GULP1 HNMT INSR KCNMA1 KDM4B LASP1 MAPT MET MPO MS4A3
MXI1 NQO1 PAK1 PAPSS2 POLR2I PRTN3 PSENEN RPL38 SCNN1A SERPINA1 TPD52L1
